MCF7 SRT3025 HCL 10NM 24H
Homo sapiens, Enrichr library Sciplex Drug Perturbation Signatures 2025

Set type: genes differentially expressed after treatment with a drug or compound
Resource: https://jaspar.elixir.no/

Up-regulated or higher (500):
AARS1 AATF ABAT ABCC5 ABHD11 ACAD9 ACIN1 ACTG1 ADAR ADNP AGR2 ANK3 ANKFY1 ANKIB1 ANKRD13D ANKRD50 ANO10 ANXA2 AOPEP APRT AQR ARF1 ARHGAP1 ARHGAP32 ARID1A
ARID4A ARID5B ARL15 ATF7IP ATP13A1 ATP2A3 ATP2B1 ATP6V0D1 ATXN7L1 ATXN7L3B AUTS2 AZIN1 B4GALT1 BAG3 BARD1 BCAS3 BEX3 BICD1 BID BLM BRIP1 BRWD1 BTAF1 CADM1 CAMTA1
CAP1 CAPZA2 CARMIL1 CBX4 CCAR1 CCDC170 CCN5 CCNE2 CCNY CD151 CDK17 CDKAL1 CDPF1 CDYL2 CELF1 CELSR1 CEMIP2 CENPT CERCAM CGN CHD1 CHD8 CHKA CHLSN CLDN3
CLIC4 CMSS1 CNNM2 COG4 COL18A1 COL4A5 COPA COPS9 COX6B1 COX7A2 CPT1A CREBBP CREBRF CSE1L CSNK1G2 CSRP1 CUTA DAAM1 DAPK3 DCAF4 DCAF6 DDAH1 DDX11 DDX24 DEGS2
DENND4C DENND5B DFFA DHTKD1 DHX32 DIDO1 DLG1 DLGAP3 DNPEP DOCK1 DOCK4 DOCK8 DOP1B DSCAM DSTN DTNB EEIG1 EFR3B EGR3 EIF2AK3 EIF2B3 EIF3I ENO1 EP400 EPB41L5
EPHA4 EPS15L1 ERBB3 ESCO1 ETF1 ETV6 EVL EXOC4 EYA2 EZH2 EZR FAM133B FAM13B FAM193B FANCA FBH1 FBP1 FBXL3 FBXO42 FCHSD2 FERMT2 FGF13 FLNA FLNB FLVCR2
FOSL2 FOXJ3 FTSJ3 FUBP3 FUS FUT8 GABPB1 GAPDH GIPC1 GLG1 GNA13 GNB1 GPAA1 GPD2 GPRC5A GRAMD1A GRN GSE1 GTF2I GULP1 H2AZ1 HACD2 HADHB HDAC5 HELZ
HERC2 HIF1A HMCN1 HNRNPC HNRNPL HS3ST3A1 HSPA9 ICA1 IFI27 IFI6 IFIH1 IFITM3 IGF1R IGSF1 IMMP2L INPP4B INPP5B IPO4 ITPKC ITSN1 JMJD1C KAT6A KCTD3 KDM5A KPNA4
KRT18 KRT19 KYNU LAMA5 LARP4B LATS1 LDLR LDLRAD4 LGALS3 LGALS3BP LITAF LLGL2 LMNA LOC102724023 LOC112694756 LPCAT1 LPP LRBA LURAP1L MACC1 MADD MALRD1 MAML3 MAP3K1 MAP4
MAST2 MATCAP2 MB21D2 MBNL1 MBOAT7 MCC MCRIP1 MDM4 MED12 MED12L MED13 MED13L MED14 MED6 METTL2A MGLL MICU2 MLEC MLLT10 MLPH MORF4L2 MOSMO MTMR3 MYADM MYH10
MYH9 MYL12A MYL6 MYOF MYSM1 N4BP2L2 NBEA NCKAP1 NCOR2 NDC1 NDUFS1 NEBL NECTIN2 NELFCD NFAT5 NFATC2IP NHERF1 NHS NINL NOCT NONO NOS1AP NPTN NR4A1 NR4A3
NRG3 NRP1 NT5C3A NUP160 NVL OAZ1 OPHN1 OSBPL8 OVOL2 OXA1L P4HA1 P4HB PACSIN2 PAPSS2 PARD3 PARP14 PATJ PAWR PBLD PBX1 PCGF5 PCSK6 PCSK7 PCYT1A PDIA6
PDSS2 PDZD8 PEAK1 PEBP1 PFN1 PGR PHC3 PICALM PIEZO1 PITPNC1 PKN1 PKP4 PLEKHA6 PLXDC2 PNRC1 POGZ POLK POLR2A POM121 POTEF PPM1D PPM1G PPM1L PPP1R12A PPP1R13B
PPP1R7 PPP3CA PPP6R2 PRC1 PRKAR2A PRKCA PRKCE PRKX PRPF6 PRR14L PSMB5 PSMD1 PSMD8 PTMA PTPRK PTTG1IP PXMP2 PYDC1 RAB11FIP1 RABGAP1L RABIF RALGAPA1 RBM33 RBM47 RCOR1
RET RHBDD1 RIC8B RNASE7 RNF149 RNF43 RNFT1 ROBO1 RPL19 RPL21 RPL23A RPL32 RPL35A RPL37 RPL37A RPL39 RPLP1 RPRD1A RPS16 RPS17 RPS21 RPS29 RPS3 RPS6KA3 SARS2
SCAF1 SCAMP5 SCD5 SEC24B SECISBP2 SESTD1 SETD2 SETD5 SETDB1 SGCG SHISA9 SHROOM2 SIL1 SIPA1L1 SKIL SLC10A7 SLC25A25 SLC2A6 SLC37A3 SLC3A2 SLC7A2 SLC9A1 SLC9A8 SMARCC2 SMG1
SMG6 SMG7 SMYD3 SMYD4 SNX29 SOS2 SOX4 SPDEF SPIDR SPOPL SPTSSB SQSTM1 SRPK2 SRSF4 SSBP2 SSH2 ST14 SULF2 SUSD6 SYNCRIP TAC4 TAGLN2 TASP1 TBC1D1 TBL1XR1
TBX2 TET2 TFB1M THRAP3 THRB THSD4 TJP1 TLK1 TM9SF4 TMEM170A TMEM178B TMEM184B TMPO TNFAIP8 TNRC18 TOM1L1 TONSL TP53 TPCN1 TPD52 TPM4 TRA2B TRAPPC10 TRIM37 TRIM56
TRIO TRIR TSG101 TSPAN31 TSPYL5 TUBD1 UBA1 UBA6 UBB UBE2D2 UBE2H UBE3C UBE4A UBL4A UBN2 UFL1 UIMC1 UXS1 VAPA VAPB VAV2 VCL VHL VMP1 VPS35L
VPS41 VTA1 WDR59 WDR82 WSB1 XIAP XPO5 XRN1 YAP1 YEATS2 YLPM1 YWHAZ ZBTB25 ZFAND3 ZFP64 ZHX2 ZMYM4 ZMYM5 ZNF280D ZNF609 ZNF782 ZNHIT1 ZRANB3 ZSWIM5 ZXDC

Down-regulated or lower (497):
AAK1, ABCA12, ABCB9, ADAM10, ADD1, AFDN, AFF1, AFG2A, AGGF1, AGO2, AGO3, AKAP9, AKT1, ALCAM, ALMS1, AMBRA1, AMZ1, ANLN, ANP32B, APOD, AREG, ARFGEF1, ARHGAP24, ARHGEF28, ARID4B,
ASH1L, ASPM, ATAD2, ATIC, ATM, ATP1B3, ATP2A2, ATRX, BAZ1A, BAZ1B, BCL2, BCL2L1, BCL2L13, BICDL1, BIRC6, BMP7, BRD3, BRI3BP, BTBD7, BTBD9, BTN3A3, CA12, CACNG4, CADPS2, CALM1,
CALR, CAMK2G, CANX, CASK, CBX1, CBX3, CBX5, CCDC47, CCND1, CCNI, CCSER1, CD24, CD44, CD81, CDC42, CDC42BPB, CDC42SE2, CDK19, CDK5RAP2, CDV3, CDYL, CELSR2, CENPE, CENPF, CEP350,
CERS2, CFAP36, CHCHD3, CHD4, CHD7, CKAP5, CLASP1, CLTC, CNKSR3, CNOT4, COPE, CORO1B, COX6C, COX8A, CPNE1, CREB1, CS, CSAD, CSDE1, CSTPP1, CTNND2, CTSA, CTSD, CWC27, CXXC5,
CYRIB, DAG1, DARS1, DBNDD1, DCAF7, DCDC2, DCLRE1C, DCP1A, DCPH1, DDX55, DHX29, DHX57, DIAPH1, DICER1, DIP2B, DNAAF9, DNAJC5, DNASE1L1, DNM1L, DSPP, DTNA, ECT2, EDRF1, EEA1, EEF2,
EFTUD2, EIF3H, EIPR1, ELF2, EMP2, EPHB4, EPRS1, ERBB4, ERBIN, ERCC3, ERMP1, ESR1, ESRP1, EXOC6, FAM120B, FARP1, FASN, FBXL20, FDFT1, FHIT, FLII, FNBP1, FOXO3, FXYD3, FZR1,
G3BP1, GAN, GAPVD1, GATAD2A, GCC2, GEMIN5, GFRA1, GLUL, GNAS, GNGT1, GOLGB1, GOLT1A, GON4L, GPC6, GPR107, GPR39, GREB1, GREB1L, GRHL2, GSPT1, GSTCD, GTF3C2, HCFC1, HDGFL3, HDHD3,
HDLBP, HEATR6, HECTD1, HECTD4, HERC1, HGS, HIPK3, HLA-E, HLCS, HNRNPA2B1, HNRNPF, HNRNPR, HNRNPUL1, HS6ST1, HSCB, HSP90AA1, HYCC2, IGFBP5, IQGAP1, IRS1, ITPR2, ITPRID2, IWS1, JARID2, KCMF1,
KCNJ3, KCNK6, KDELR2, KDM2B, KIAA0319L, KIF13A, KIF21A, KIF5B, KLHL20, KPNA1, KPNB1, KRT8, KTN1, LAMTOR1, LARGE1, LCOR, LEO1, LGR4, LIMK2, LIMS1, LIN52, LRIF1, LRIG1, LRP10, LRP1B,
LRPAP1, LRRC41, LRRC58, LUC7L, LY6E, MAP3K2, MAP3K20, MAP3K3, MARVELD2, MAST4, MBD5, MCCC2, MDM2, MGA, MIA3, MICU1, MKI67, MLLT3, MLXIP, MON2, MPHOSPH9, MPP2, MPP7, MREG, MRPL30,
MSI2, MYO16, MYO5C, MZT2B, NAALADL2, NALF1, NAP1L1, NASP, NCAPD2, NCOA3, NCOR1, NEO1, NFE2L1, NFIB, NHP2, NHSL1, NIN, NINJ1, NIPBL, NKTR, NMD3, NOP58, NPC2, NPDC1, NRDC,
NSD1, NTN1, NUCKS1, NUFIP2, NUMA1, NUP155, ORC5, OS9, OSBPL9, PABPC1, PACS1, PCNT, PDCD11, PDE7A, PDS5A, PDXK, PFDN4, PGPEP1, PIK3R1, PIP4K2A, PKN2, PLCB4, PLEC, PLK2, PMEPA1,
PNKD, POM121C, PPA2, PPP1R14B, PPP1R21, PPP2R3C, PPP2R5E, PPP4R1, PPP4R3B, PREX1, PRKCI, PRKDC, PRLR, PRR11, PRR12, PRRC2C, PSMD6, PTGES3, PTK2, PTMS, PUS7, QSER1, RABGAP1, RACK1, RAD9A,
RANBP2, RB1CC1, RBM15, RBM25, RBM4, RDH11, RDX, REPS1, RERE, RFWD3, RHOBTB3, RHOC, RNF38, ROCK1, RORA, RPL10A, RPL13A, RPL15, RPL28, RPL29, RPL4, RPRD2, RPS2, RPS24, RPS6,
RPS6KB1, RPS7, RRBP1, RREB1, RSF1, RSRP1, RTN3, RXRA, SAMD1, SAMD12, SATB2, SCAF11, SCAI, SCD, SCUBE2, SEC11A, SEC16A, SEC31A, SEMA3C, SEMA4D, SENP6, SERINC3, SERPINA2, SETX, SGSM2,
SHARPIN, SIVA1, SKP1, SLC24A3, SLC38A1, SLC38A10, SLC39A6, SMAD5, SMG5, SMURF1, SNRPA, SNX24, SNX5, SON, SOS1, SPNS1, SPSB1, SPTAN1, SQLE, SRGAP2, SRPK1, SRRM2, SSR1, SSU72, ST6GALNAC2,
STAG2, STC2, STRBP, STRN3, STX17, SUMO2, SURF1, SYAP1, SYNJ2BP, TACC3, TAF2, TASOR, TAX1BP1, TBC1D5, TBC1D9B, TCEAL4, TCF25, TENM3, TFF1, TGOLN2, THOC2, THOC7, TIAM1, TIAM2, TM9SF3,
TMBIM6, TMCC1, TMED8, TMEM132A, TMEM64, TMOD3, TNPO1, TNPO2, TOP1, TOP2A, TOP2B, TPD52L1, TPM3, TPR, TPT1, TPX2, TRAPPC8, TRIP11, TRIP12, TRMT2B, TRPM7, TSPAN13, TSPAN14, TSPAN15, TTC3,
TUBGCP5, UBC, UBE2K, UBR3, UBXN4, UGCG, UPF2, UROS, USP1, USP14, USP25, USP32, USP8, VDAC2, VIRMA, VPS13A, VPS13B, VPS72, VPS8, VTI1A, WARS1, WASF2, WDR12, WDR26, WDR73,
WRN, WWC1, WWOX, WWTR1, XPC, XPO7, XPR1, YAF2, YY1, ZC3H13, ZDHHC20, ZFP36L2, ZFR, ZIC1, ZMYM2, ZMYND8, ZNF106, ZNF217, ZNF277, ZNF91, ZNRF2, ZSWIM6
